# SMAD9

Organism: Homo sapiens
Source: Harmonizome dataset LINCS L1000 CMAP CRISPR Knockout Consensus Signatures
Set type: gene perturbation
Association: gene-gene associations by differential expression of gene A following perturbation of gene B
Measurement: gene expression by L1000 assay

SMAD family member 9. The protein encoded by this gene is a member of the SMAD family, which transduces signals from TGF-beta family members. The encoded protein is activated by bone morphogenetic proteins and interacts with SMAD4. Two transcript variants encoding different isoforms have been found for this gene.[provided by RefSeq, Jan 2010] (NCBI Entrez Gene Database, 4093)

Increased expression (250):
TIMM9 TARBP1 THBS1 SERPINE2 MYB IGFBP4 KRT23 CDC42 WFDC2 EFEMP1 S100A9 SPINT2 G0S2 CTSZ RNASE1 MT1X CCL8 LPAR2 IL15 BEX3 SRGN CSTA DLST MATN2 NOL3
AREG TGFBR2 DPYSL2 RARRES1 MKNK1 KRT81 SERPINH1 PCOLCE2 CLGN CNTN1 BCL2A1 TMEM135 TMEM176B CDC42SE1 MGLL CXCL8 IFI6 SDC2 SPAG4 HSD11B1 BTG1 DNMT3A EREG ME1 TNFRSF25
GCH1 TIMM22 NDRG1 HOXC6 CP CYP26B1 BICC1 FABP4 ITGB1BP1 NNMT HNRNPA0 DRAM1 MNAT1 SERPINB3 TAGLN CCL2 FASTKD5 SERPINB1 GAS6 WT1 NR2F2 IFITM1 SUMO3 SLPI ANXA6
TMEM176A INPP4B MECOM CNN3 IFITM2 SERPING1 TNC TNFAIP2 CRABP1 PLIN1 GAS1 TRIM22 NFAT5 CISH PPP2R3C GPX3 PTDSS1 KRT7 CXCL1 TRPS1 PTPN13 CDC20 BST2 BAX MYCN
CDC42EP3 ISL1 MT1F C1S CXCL12 CYP1B1 BAD FLRT3 APH1A CPT1A CITED2 TFF3 SELENOW UGCG C1QA SLC38A6 CAV1 BPIFA1 LTBP2 CES1 SFRP1 MFHAS1 NEAT1 PRELP GALNT10
CCN2 ARF6 PNMA1 LMNB1 SMARCD3 ZC3HAV1 TMEM126B SIX2 MMP9 RESF1 PCK1 SUSD4 PLAGL2 DNMT3B SULF1 KAT6A NIT2 ZMYM2 DPYD H2AC25 ASXL2 PFKFB3 GMFB ENO2 INHBB
FILIP1L HCP5 ZNF277 SNHG32 TREM1 CAMLG MED13L CEP57 SOCS1 MGST3 CCL18 MEIS1 CDS2 NUDT9 SFRP4 POLR2D RASGRP1 RABGGTB SERPINB7 UBE2L6 ALDH1A3 C1QB CHIC2 FADS1 CA12
DACT1 RBM7 C3 PRSS12 S100A8 ZNF226 SSR3 ADGRE1 CYTIP USP32P2 NDUFB5 GADD45B NELL1 INSL3 TSPAN14 HSPA8 ADARB1 EPHB3 ISLR DPY19L4 GRAMD4 SLC5A6 UPK1B ARG1 CD48
RTN3 ATXN3 MAP4K3 FUT8 CGA FLNA ZNF532 ADGRL2 IGFBP2 TNNT1 HTATIP2 DNALI1 MT1G SMAD5 PSMA3 THSD7A TFPI2 ALDH1A2 GRAMD2B STK10 LAPTM4B FZD6 DDR2 ALDH1A1 CDC25B
SERPINF1 PFKP TNFRSF21 LTBP1 TEAD1 ANPEP CH25H NR1H2 CHFR HLA-DPA1 ARHGEF10 ADIPOQ DLD HSPA6 CXCL6 IRX5 ZFAND1 PLEKHF2 DZIP1 CD40 EFNB2 RAB13 VTCN1 SNRPB2 PCNA

Decreased expression (249):
GNAS CCDC86 SERPINA1 LEF1 RPS4Y1 CXADR HAT1 E2F2 KDM3A SERPINI1 HERPUD1 LRP4 ALOX5 SPEN QPCT VGLL4 KCNJ16 SPARC RGS1 SPOCK1 RNF128 FKBP11 BEX1 CADM1 JCHAIN
BMP7 BLNK MAOA RTN1 APOLD1 RFC2 NEBL DUOX2 CHMP6 A2M RGS5 RNH1 RNF167 SH3BP4 SNAP25 HK2 ANXA11 ADI1 POU2AF1 SLC7A1 CX3CR1 WEE1 TMEM158 PLBD1 CAMK2N1
FIS1 SALL1 PKIA SLC6A8 DACH1 GPRC5A BTG2 ZIC1 NT5DC2 SLC1A1 AQP3 ASPN SPP1 ZKSCAN1 PADI2 DLX2 IFI16 CD93 NIBAN1 SCG5 ACE2 COL5A2 TNFSF10 PRUNE2 CHI3L2
RNASE2 OLFM4 SOWAHC CNDP2 TNFSF13 SELL RNASE6 BIK ID4 GALNT12 SQLE BMP2 PIP5K1B RAB11FIP2 SPOCK2 FOXG1 MAGEA3 EMX2 DNTT EPB41L3 SORD TMSB15A SNX10 TUFT1 CRK
AP2M1 ZNF189 FARP1 MXI1 CEACAM7 SERPINB2 KIF5B FGFR3 MME TENM1 EFHD2 FUCA1 RUBCNL TM9SF3 EIF5A LRRC17 ASNS REG1A AGT SLC26A3 MSRA DUSP6 BAZ1B UBA1 MNDA
TCL1A MZB1 GPM6A SEPTIN10 KRT13 CCNB1 ZHX2 SLC7A5 SCGB2A2 ENTPD1 RADX STAG2 BHLHE41 NR2F6 CLCN3 FRY HSD17B4 DNAJA3 COTL1 MSX1 KCND3 ARHGAP32 TLE4 ARPC1A H1-2
GTPBP2 CCN3 FCER1A CCR2 KCNN2 HMGB1 PACSIN3 PSAT1 TALDO1 FAM120A IPO13 GPNMB COPS7A FABP7 PPP1R3C UBE2E3 ISOC1 ALDH4A1 MEIS2 ST3GAL5 C1orf115 TSPAN8 WIPI1 ATAD2 ITGAV
MAGEA12 PDZRN3 USP11 CAPG CD9 NAV2 BCOR ERBIN NPTX2 GAD1 PWP1 CLU WIF1 LYPD1 DCLK1 PCP4 MAGEB2 IRF8 CTNND2 HMG20B EDRF1 CDH6 KLHL21 DLG5 MET
SNRPD3 CNPY3 MAP3K7CL BUD23 MARCHF8 CPB1 CDK19 RNASE3 CSRP2 MAPKAPK2 CX3CL1 COBLL1 HEY1 MMP7 POLD2 ATP13A3 ATXN1 IVD ECM1 MAGEA4 TMT1A SAT1 SPATS2L REG3A RIPK4
CACNA1A RBM34 SLC47A1 MAPK6 BAZ2B PRKRA ITGA7 MEPCE RMND5A PTBP1 UCHL3 MSN FHL1 SMC1A GCLC DDOST IL13RA2 COPA POLR2E SERINC5 QKI GSTA4 MYH9 TIAM1

Link: https://ncbi.nlm.nih.gov/gene/4093
